# MGS860 Murine age30months heart resveratrol diet v cont GSE11291

Organism: Mus musculus
Source: Enrichr library SysMyo Muscle Gene Sets
Set type: genes differentially expressed in disease samples or models against controls
Resource: http://sys-myo.rhcloud.com/

Down-regulated or lower (270):
Map7d1, Tti1, Eepd1, Supt6, Gna11, Vegfb, Rbm38, Slc38a3, Acot1, Abca3, Nucb1, Arap3, Phactr2, Phrf1, Mapkapk2, Map3k4, Uck2, Uaca, Npepl1, 2310022B05Rik, Mlycd, Tns1, Ube3b, Ube2ql1, Oplah,
Wbp2, Pdk2, Urgcp, Sorbs3, Ncln, Dele1, Myo18a, R3hdm4, Map3k11, Ddx24, Dst, Lrp10, Parp4, Dis3l, Fkbp8, Mybbp1a, Eif4enif1, Jup, Perm1, Dctn1, Rgp1, Ncoa1, Hhatl, Calcoco1, Trim3,
Atxn2, Eef2, Eef1a2, Grk2, Entrep1, Blcap, Ovca2, Mapre3, Dpp9, Furin, Gga1, Gga3, Acacb, Snta1, BC034090, Shank3, Tada2b, Rnf40, Ubl7, Ubqln4, Zswim8, Egln3, Kcnk3, Mical3, Vps4a,
Rad23b, Plec, G3bp1, Eps15l1, Hras, Nfe2l1, Ttc17, Bcam, Igsf3, Dmwd, Cerk, Atf5, Gm9899, Tmem170b, Dcaf5, Ube2o, Mul1, Raver1, Uqcrc1, Ckap4, Ripor1, Borcs6, Hdac5, Scaf1, Flii,
Dlgap4, Phf1, Klhl40, Zhx2, Stat6, Zkscan3, Tacc2, Podxl2, Msl1, Srf, Mast2, Prrc1, Pygm, Slc27a4, Calr, Zmiz2, Rgma, Trappc9, Snapc2, Hs6st1, Alpk2, A630072M18Rik, Eif3b, Tsc2, Ppp1r37,
Macrod1, Pcbp4, Ppp2r5b, Efnb3, Npepps, Gaa, Slc25a23, Hsf1, Bckdha, Gon4l, Synpo, Slc27a1, Parvb, Nrap, Agpat3, Rapgef1, Speg, Tmcc2, Camsap1, Nherf2, Abhd1, Srrt, Lzts2, Abca7, Sgta,
Dync1h1, Fbxw8, Tle5, Acin1, Slc4a3, Dnajb2, Cln6, Mapkapk3, Fiz1, Tns2, Nr2f6, Smarcd1, Rnf31, Itgb5, Nomo1, Opa3, Trabd2b, Itga7, Myh14, Obscn, Puf60, Ptov1, Carm1, Fam222b, Fxr2,
Rab11fip5, Atp1a2, Dnmt3a, Stk40, Efnb1, Irx5, Lrsam1, Map1s, Arhgdia, Ctdnep1, Me3, Serpinh1, Lamb2, Mta1, Tbc1d10b, Pom121, Csdc2, Arhgap35, GM15440, Eef2k, Bckdk, 1110002E22Rik, Map1lc3a, Vps72, Ubxn6,
Bri3bp, Slc15a4, Trrap, Coro6, Mief2, Card10, Mypn, Jph2, Snx21, Nkx2-5, Ldhb, Tmem115, Hadha, Epn1, Flot2, Myh7b, Gnai2, Mtch1, Shb, Isg20l2, Ptpn21, Pnpla2, Ctdsp1, Gata4, Klc2,
Anks1, Mvp, Bag3, Ephb4, Comt, Dmpk, Tinagl1, Ncor2, Ptpa, Tesk1, Thra, Ski, Git1, Phyhip, Cpsf1, G0s2, Slc25a28, Rabl6, Fndc5, Irf2bp1, Mybpc2, Des, Lonp1, Ncdn, Rps6ka4,
Stk11, R3hdm2, Caskin2, Lemd2, Tomm40, Bag6, Selenbp1, Grwd1, Zfr, Smarcc2, Farp2, Btbd2, Gpr137, Vps37c, Rdh13, Rorc, Irx4, Rnf123, Vamp2, Hspa12b

Study: GSE11291
